Gene set: CPC001 HA1E 6H-pdgf receptor tyrosine kinase inhibitor i-10.0
Species: Homo sapiens
Database: Enrichr library LINCS L1000 Chem Pert
Set type: genes differentially expressed after treatment with a drug or compound
Resource: https://clue.io/

Up-regulated or higher (100):
- CDH3 (cadherin 3)
- ITGB3 (integrin subunit beta 3)
- RBFOX1 (RNA binding fox-1 homolog 1)
- AURKA (aurora kinase A)
- IL17RC (interleukin 17 receptor C)
- PRX (periaxin)
- SPINK2 (serine peptidase inhibitor Kazal type 2)
- ADCY2 (adenylate cyclase 2)
- RPA1 (replication protein A1)
- TANK (TRAF family member associated NFKB activator)
- INVS (inversin)
- ITPR2 (inositol 1,4,5-trisphosphate receptor type 2)
- SOX11 (SRY-box transcription factor 11)
- CRYGB (crystallin gamma B)
- PAX4 (paired box 4)
- ASGR2 (asialoglycoprotein receptor 2)
- PDGFA (platelet derived growth factor subunit A)
- GNA15 (G protein subunit alpha 15)
- P4HA2 (prolyl 4-hydroxylase subunit alpha 2)
- DICER1 (dicer 1, ribonuclease III)
- CYP2W1 (cytochrome P450 family 2 subfamily W member 1)
- PKLR (pyruvate kinase L/R)
- RBM15B (RNA binding motif protein 15B)
- PRDM2 (PR/SET domain 2)
- CTF1 (cardiotrophin 1)
- HTR2C (5-hydroxytryptamine receptor 2C)
- CDV3 (CDV3 homolog)
- CEP76 (centrosomal protein 76)
- PRDM4 (PR/SET domain 4)
- ITGBL1 (integrin subunit beta like 1)
- ECD (ecdysoneless cell cycle regulator)
- NPHP4 (nephrocystin 4)
- IFT122 (intraflagellar transport 122)
- JAK3 (Janus kinase 3)
- PLCE1 (phospholipase C epsilon 1)
- CD55 (CD55 molecule (Cromer blood group))
- PTN (pleiotrophin)
- TESK1 (testis associated actin remodelling kinase 1)
- EHD2 (EH domain containing 2)
- CPD (carboxypeptidase D)
- NPEPL1 (aminopeptidase like 1)
- KIR2DS5 (killer cell immunoglobulin like receptor, two Ig domains and short cytoplasmic tail 5)
- KATNA1 (katanin catalytic subunit A1)
- EPS15 (epidermal growth factor receptor pathway substrate 15)
- SRC (SRC proto-oncogene, non-receptor tyrosine kinase)
- PRPF4 (pre-mRNA splicing tri-snRNP complex factor PRPF4)
- ADH5 (alcohol dehydrogenase 5 (class III), chi polypeptide)
- ASRGL1 (asparaginase and isoaspartyl peptidase 1)
- ATP6V0C (ATPase H+ transporting V0 subunit c)
- SNX3 (sorting nexin 3)
- RRAGA (Ras related GTP binding A)
- OAT (ornithine aminotransferase)
- ABCA4 (ATP binding cassette subfamily A member 4)
- C2CD5 (C2 calcium dependent domain containing 5)
- KIF18B (kinesin family member 18B)
- ZSCAN32 (zinc finger and SCAN domain containing 32)
- HTR3A (5-hydroxytryptamine receptor 3A)
- PITPNM1 (phosphatidylinositol transfer protein membrane associated 1)
- MACIR (macrophage immunometabolism regulator)
- SERPINB13 (serpin family B member 13)
- PPP1R14B (protein phosphatase 1 regulatory inhibitor subunit 14B)
- CLCNKB (chloride voltage-gated channel Kb)
- AKAP13 (A-kinase anchoring protein 13)
- NPHS1 (NPHS1 adhesion molecule, nephrin)
- ITCH (itchy E3 ubiquitin protein ligase)
- PTMA (prothymosin alpha)
- NEMP1 (nuclear envelope integral membrane protein 1)
- HNRNPDL (heterogeneous nuclear ribonucleoprotein D like)
- PTK2B (protein tyrosine kinase 2 beta)
- IL16 (interleukin 16)
- SNCA (synuclein alpha)
- TRAM2 (translocation associated membrane protein 2)
- ARG2 (arginase 2)
- THRA (thyroid hormone receptor alpha)
- PPP1CC (protein phosphatase 1 catalytic subunit gamma)
- RREB1 (ras responsive element binding protein 1)
- CBLL1 (Cbl proto-oncogene like 1)
- PDE4DIP (phosphodiesterase 4D interacting protein)
- CRY2 (cryptochrome circadian regulator 2)
- GRN (granulin precursor)
- CRTC3 (CREB regulated transcription coactivator 3)
- SIRT3 (sirtuin 3)
- SOD2 (superoxide dismutase 2)
- RAD50 (RAD50 double strand break repair protein)
- PDGFRA (platelet derived growth factor receptor alpha)
- PPIA (peptidylprolyl isomerase A)
- AASS (aminoadipate-semialdehyde synthase)
- COLGALT2 (collagen beta(1-O)galactosyltransferase 2)
- ALDH6A1 (aldehyde dehydrogenase 6 family member A1)
- ANAPC13 (anaphase promoting complex subunit 13)
- DRD2 (dopamine receptor D2)
- WASHC3 (WASH complex subunit 3)
- DECR2 (2,4-dienoyl-CoA reductase 2)
- CDHR1 (cadherin related family member 1)
- REEP4 (receptor accessory protein 4)
- DYNC2LI1 (dynein cytoplasmic 2 light intermediate chain 1)
- MEAK7 (MTOR associated protein MEAK7)
- ANP32A (acidic nuclear phosphoprotein 32 family member A)
- RNF34 (ring finger protein 34)
- TADA3 (transcriptional adaptor 3)

Down-regulated or lower (62):
- ETHE1 (ETHE1 persulfide dioxygenase)
- DOCK6 (dedicator of cytokinesis 6)
- CDC14B (cell division cycle 14B)
- CARMIL1 (capping protein regulator and myosin 1 linker 1)
- DENR (density regulated re-initiation and release factor)
- LOXL3 (lysyl oxidase like 3)
- ID4 (inhibitor of DNA binding 4)
- CCL5 (C-C motif chemokine ligand 5)
- MTCL1 (microtubule crosslinking factor 1)
- RNPS1 (RNA binding protein with serine rich domain 1)
- DRAM1 (DNA damage regulated autophagy modulator 1)
- CACNB1 (calcium voltage-gated channel auxiliary subunit beta 1)
- DTNA (dystrobrevin alpha)
- CTTN (cortactin)
- SEC61A2 (SEC61 translocon subunit alpha 2)
- ABCE1 (ATP binding cassette subfamily E member 1)
- AMPD1 (adenosine monophosphate deaminase 1)
- NOLC1 (nucleolar and coiled-body phosphoprotein 1)
- CDC42 (cell division cycle 42)
- CPS1-IT1 (CPS1 intronic transcript 1)
- PAX8 (paired box 8)
- CGREF1 (cell growth regulator with EF-hand domain 1)
- APIP (APAF1 interacting protein)
- KLF9 (KLF transcription factor 9)
- CHRNB3 (cholinergic receptor nicotinic beta 3 subunit)
- CARTPT (CART prepropeptide)
- VIPAS39 (VPS33B interacting protein, apical-basolateral polarity regulator, spe-39 homolog)
- PPIG (peptidylprolyl isomerase G)
- TMEM109 (transmembrane protein 109)
- HNRNPH2 (heterogeneous nuclear ribonucleoprotein H2)
- CHD7 (chromodomain helicase DNA binding protein 7)
- CFLAR (CASP8 and FADD like apoptosis regulator)
- FUBP1 (far upstream element binding protein 1)
- CPNE6 (copine 6)
- TNFRSF4 (TNF receptor superfamily member 4)
- BCLAF1 (BCL2 associated transcription factor 1)
- DDR1 (discoidin domain receptor tyrosine kinase 1)
- GYG2 (glycogenin 2)
- ARHGAP15 (Rho GTPase activating protein 15)
- GCAT (glycine C-acetyltransferase)
- ADAR (adenosine deaminase RNA specific)
- CMPK1 (cytidine/uridine monophosphate kinase 1)
- DHRS2 (dehydrogenase/reductase 2)
- CPNE3 (copine 3)
- CDKN2A (cyclin dependent kinase inhibitor 2A)
- BID (BH3 interacting domain death agonist)
- DHRS12 (dehydrogenase/reductase 12)
- XBP1 (X-box binding protein 1)
- ENPP1 (ectonucleotide pyrophosphatase/phosphodiesterase 1)
- CA5BP1 (carbonic anhydrase 5B pseudogene 1)
- EHMT1 (euchromatic histone lysine methyltransferase 1)
- AQP1 (aquaporin 1 (Colton blood group))
- ACSBG1 (acyl-CoA synthetase bubblegum family member 1)
- FAM120A (family with sequence similarity 120 member A)
- ADCY2 (adenylate cyclase 2)
- HGF (hepatocyte growth factor)
- CPS1 (carbamoyl-phosphate synthase 1)
- BABAM2 (BRISC and BRCA1 A complex member 2)
- ABCG1 (ATP binding cassette subfamily G member 1)
- ESRRA (estrogen related receptor alpha)
- IL1R1 (interleukin 1 receptor type 1)
- NOTCH1 (notch receptor 1)
